Organism: Homo sapiens
Source: Harmonizome dataset CM4AI KOLF21J CRISPRi Gene Perturbation Atlas
Set type: gene perturbation
Association: gene-gene perturbation associations by differential expression of gene A following perturbation of gene B
Measurement: gene expression by RNA-seq

Increased expression (273):
RERGL WFDC8 C16orf78 SERPINE3 HORMAD2 TMPRSS7 MRPL53 VSTM2A KLK11 BSND MS4A4A NPIPB7 FOSL2 OR9H1 SLC22A25 IFIH1 TTBK1 PRR18 CFAP74 DDTL NTF4 HEPHL1 CFAP65 ADAP1 SLC9C2
FYB2 LAMB3 IDUA IRF2-DT NAT2 GPR20 ABCC11 TGOLN2 PTPRH C3orf22 LRRD1 SLC5A1 ZNF503 PCDHB11 CD6 POSTN CA9 SLC2A11 PRB1 GPR75 SIX6 TRPV5 PTPRQ ELF4 ABCC9
GGT6 PROKR1 SCN2A XCL1 PCDHGB3 DYNC1H1 ADAD2 SLC5A11 SKOR2 CCL5 LRRC56 PLCH2 TCHHL1 UPB1 HCRTR2 HEATR9 IL22RA1 NANOS3 CX3CL1 PGAM2 PDIA2 RAX EPPIN TCAF2 SOX18
SIGLEC9 ACKR5 ROPN1B AVPR1A CLDN16 CAPN9 RHCG FRG2C RSPH4A C1QTNF9B FCER2 PROX2 WDR64 TMEM40 PTH1R GIPC3 OR56B2 TEX53 NOTCH2NLB LOC124902436 TRIM75 MINDY4B GARIN6 H2BW1 CBY2
CATSPERZ PLAAT4 NECTIN4 ASB9 CEP83 STARD6 VCX3A MTMR11 CFAP45 TLR6 SGSM1 CYP3A4 NR1I3 ANXA13 C3orf80 AGT CCDC13 TAS1R1 TAS1R2 GRAP ZNF441 IMPG1 SMTNL1 ZNF705G RNF183
TUBA4B PCMTD2 CNTN6 PRG4 CFAP52 PLEK2 PCDHB10 TRPM8 APOB IL17REL ZNF132 NOG SLC13A2 EXTL1 EBLN1 EFCAB9 GSTT2B S100A14 NANOGNB ADAMDEC1 MBOAT4 ALAS2 HSPB2 ASAH1 APOL3
GH2 FUT3 CACFD1 TBC1D26 CFAP61 DBX2 TMIGD3 KIF4B SCGB1A1 NAV3 CDHR4 HPX TPSB2 SVOP KCNV1 BSPH1 SPHKAP IDI2 TFAP4 SERPINB3 EPB41L2 SLC17A6 ZNF831 FCER1G BHLHA15
ZNF843 SLC31A2 KIAA1210 SPATA4 SLC11A1 CYS1 TRIM50 TTC9B PCDHGA7 IFNL4 HCK MUC16 COL17A1 RAB40AL KLK14 GSDMA NMUR2 SUGP2 TAS2R10 AMPD1 PDE8B ANKRD30A IRX3 ALDH1A3 OR5V1
SCIN CCDC87 CORO6 NDUFB2 CHRNB2 AIPL1 RAMP3 FAM9C TLDC2 MYO16 SLC39A12 ASCL3 UBA7 CD8A SLX1A TEX38 STX3 MAGED4 TMPRSS15 PSCA C4BPA CCDC166 ADAM20 ANGPTL6 SERPINC1
HOXD11 POPDC2 MS4A15 SHISA3 GGN RAB7B PPP2R5C CD247 CTNNA2 PEAK1 TYW1B RIGI DIO1 OLFM3 KCNF1 PC PAPOLG INPP4A SH2D4B PDGFB SLC25A18 LRRC59 SYNJ2BP TOE1 SIRAL2
MARK2 WFDC3 THOC3 PFKFB2 CRMP1 DHX57 USP35 PLPP1 LHFPL4 ZNF691 PRADC1 LRMDA TDRD3 NIBAN1 LEP NDUFS3 TMEM63B UST TTC21A IGF2BP2 EXOSC8 LTBP4 BORA

Decreased expression (146):
KLK13, TMSB15B, ZNF784, NDUFAF3, ZSCAN31, NMUR1, PODNL1, EMC8, SLC30A9, MAGOHB, LRRC66, CFAP57, WNT5B, NHERF2, STOX1, GABPB2, FADS2, CHAD, CHTF8, RGPD5, GLRA1, SYCE3, PLK5, HAS3, MTNR1A,
CXCL16, ZNF773, MLANA, LOC107985101, SLC25A6, MYZAP, ACP7, ECT2L, DNAJC7, D2HGDH, C11orf86, NFAM1, BMP8A, PKD1L1, ACTG1, ARHGEF4, ZNF517, C17orf113, DCAF12L2, PIK3IP1, BTNL8, ATP10B, PCDHA11, IGIP, QDPR,
ERMAP, PLAT, CD53, USB1, GDPD5, SSB, KCNA3, RNFT1, ARHGAP44, EIF5A2, SLA2, LRRC36, PDGFA, FBXO6, CRYGS, ZNF17, LAPTM4B, AGAP6, RAB3GAP1, OLFML3, ZNF674, PLPP6, TBC1D30, PRDM11, EEA1,
RPL7A, IFT52, VCPKMT, VDAC1, NOP53, RRP1B, LPCAT3, CHD1L, TMEFF2, NHLRC2, MRPL12, MIDN, ZDHHC3, MBTD1, TPST1, GREB1L, ZNF292, USP14, SOX3, HTRA1, ERMARD, SGK2, AHRR, TTLL11, DIAPH2,
MAP6D1, PPP1R10, MSRB2, HDDC2, HILPDA, PKN3, CEP164, UBE2K, PRKACB, TIMM29, PEX5, CD37, LMAN2, RDH14, IPO8, SLC26A2, KARS1, MRPL16, RNF166, LRFN3, MARCKSL1, COL13A1, COCH, ZNF485, PDSS1,
ATP8A1, NT5DC3, SHMT1, GCSH, IFTAP, GPBP1L1, KBTBD6, EDF1, POC5, PNCK, GBA1, ANGPT4, RUNX3, SCIMP, TOP2B, PPM1K, GTPBP4, EPG5, ASB8, PIM1, ARHGAP45

Gene list: NPR1
natriuretic peptide receptor 1. Guanylyl cyclases, catalyzing the production of cGMP from GTP, are classified as soluble and membrane forms (Garbers and Lowe, 1994 [PubMed 7982997]). The membrane guanylyl cyclases, often termed guanylyl cyclases A through F, form a family of cell-surface receptors with a similar topographic structure: an extracellular ligand-binding domain, a single membrane-spanning domain, and an intracellular region that contains a protein kinase-like domain and a cyclase catalytic domain. GC-A and GC-B function as receptors for natriuretic peptides; they are also referred to as atrial natriuretic peptide receptor A (NPR1) and type B (NPR2; MIM 108961). Also see NPR3 (MIM 108962), which encodes a protein with only the ligand-binding transmembrane and 37-amino acid cytoplasmic domains. NPR1 is a membrane-bound guanylate cyclase that serves as the receptor for both atrial and brain natriuretic peptides (ANP (MIM 108780) and BNP (MIM 600295), respectively).[supplied by OMIM, May 2009] (NCBI Entrez Gene Database, 4881)
